Organism: Homo sapiens
Source: CM4AI KOLF21J CRISPRi Gene Perturbation Atlas, Harmonizome

Up-regulated genes (241):
MEI1, GEMIN7, ACSL6, CELF3, AGTR1, CHIC1, ZNF644, NKX6-1, TLCD3A, BAG1, NR4A3, OSBPL5, KCNE4, CHST11, SCRT2, INSL4, ABO, SAPCD1, TMEM139, SLC46A3, SPRY3, GOLGA8M, TSSK6, MST1, UROS,
UPK1B, TECPR2, ZBTB46, STYXL2, TMOD4, TBX15, ZIC4, LY86, MMP28, RAET1E, SLC9B1, DBR1, MIP, FOSB, PAG1, DOCK9, TMC3, AGAP6, TEX11, SLC10A5, LCP2, RGN, PRRC2B, WDR93, ZNF418,
KIF13A, SLC6A18, GABRR3, SLC25A45, RSPH10B2, UTS2R, TAS2R19, CFAP77, NEU3, CNTNAP4, FAM221B, SCNN1G, CERCAM, PRTG, C1QL2, ALX4, RUNDC3B, GPR61, NSUN6, LEP, GOLGA6L7, TMEM176A, THTPA, CALCA, SMIM12,
NOS3, NEU4, GPR75, LGR6, RGPD3, BCAP31, DEFB107B, NSG2, LRRC63, ZNF491, NANOG, FAM167A, SPATA9, ART1, MAVS, MESP1, FAM209B, P2RY13, PRG4, EXOC2, TMEM215, TNIP3, FANCM, DDX10, POPDC2,
HMGB4, TFAP2E, GRIN3B, TUBB8, CCL27, FOXP3, GRM6, ANPEP, NUFIP1, SLC16A8, MMP12, PHGR1, HTR6, HEATR1, TRPV3, TRIM28, CAMTA2, OGDH, UNK, CSTL1, ATXN2L, CRYGB, C19orf84, SLC17A8, GP1BB,
TBC1D3L, STOML3, ZNF804B, RSPO4, SLC39A4, EXOSC6, COL4A6, EPCIP, SLC52A1, SLC5A9, TMEM45B, ZCCHC12, SYT15B, MAPK11, LARP7, OLFML2B, PRODH, NIM1K, ISL1, ABCG4, UCP3, EPN3, LRRC61, DISP2, RANBP3L,
MOS, LONP2, POF1B, KCNF1, TAF7L, C1orf146, FAM9C, DEDD, UQCC1, LY6G5C, MIA, TSHZ1, MROH2A, GLRB, PRRT4, TARS1, ZNF99, NPIPA9, RTL5, DPRX, SFTA2, HORMAD2, CCNB2, APOBEC3A, EYA4,
CFP, CMPK2, YARS1, GPR20, PTPN7, PNLIPRP1, NDST4, GALNT10, OR2AG1, OR2A25, MBOAT4, CLEC4C, TMEM102, OAZ3, POU4F1, TNS2, ZBED6, ERVV-2, LRRTM4, ADM5, ACVR2B, ACAD11, KCNE2, OR9H1, NIPAL4,
TAS2R41, CHD6, CTAGE4, PAPOLB, HBZ, THPO, UQCRFS1, C8orf74, OLFML1, C3orf22, AADACL4, ACSS1, ZFP3, KRTAP5-2, APOLD1, RIMBP2, FCER2, PHACTR4, UNC13B, NUTM1, CATSPERT, CYP3A43, TEKTIP1, FAM86B2, ZNF329,
PPP6C, STX11, ZNF722, PLAC1, SVBP, FKBP6, RGS11, ZAN, PANX2, PSPN, LMX1A, G0S2, FAM240C, STEAP4, COL11A2, BATF3

Silenced gene: MAP1A
